# Osteolysis C0029435 human GSE755 sample 128

Organism: Homo sapiens
Source: Enrichr library Disease Perturbations from GEO
Set type: genes differentially expressed in disease samples or models against controls
Resource: http://www.ncbi.nlm.nih.gov/geo/

Up-regulated or higher (307):
ACO2, ACTG1, ACTR3, ADAR, ADCY6, AJAP1, ALDOA, ALG8, ALOX5AP, AMPD1, AQP3, AREG, ARHGEF18, ARPC2, ASS1, ATP10B, ATP1B3, ATP5F1A, ATP5MF, ATP5PF, ATP5PO, ATP6V0B, ATP6V0C, ATP6V0D1, ATP6V0E1,
AURKB, AZGP1, BASP1, BOLA2, BSCL2, BSG, BST2, BTG1, C4A, CADM1, CALM2, CALM3, CANX, CAP1, CAPNS1, CCN2, CCND1, CCND3, CCNI, CCPG1, CCR1, CCT8, CD164, CD53, CD79A,
CDIPT, CDKN1A, CFL1, CHSY1, CIRBP, CKS2, CLINT1, CNIH1, CNPY2, CORO1A, COX5A, COX6A1P2, COX6B1, COX6C, CREB3L2, CRIP1, CTSC, CYB5R3, CYBA, CYC1, DDIT4, DDX11, DDX5, DENND2B, DENND4B,
DKK1, DNAJA1, DPEP1, DPM2, DUSP2, DUSP5, DUSP6, DUT, DYNLL1, ECI1, EDNRB, EEF1G, EID1, EIF3K, EIF4EBP1, EIF4G2, ELOC, ENO1, ETFA, FBL, FKBP2, FLNA, FOS, FRZB, GADD45A,
GLRX, GLUL, GMFG, GOLGA8A, GPAA1, GPX1, GPX4, GTF2A2, GTF3C1, GUSBP11, H1-2, H2AC18, H2AZ1, H3P6, HBB, HBBP1, HBD, HEBP2, HERPUD1, HINT1, HLA-G, HMGB2, HMGN2, HMOX1, HNRNPA2B1,
HNRNPCL1, HNRNPH1, HNRNPK, HSP90AA1, HSPA5, HSPA8, HSPE1, IARS1, IFI27, IFI35, IFIT1, IFIT3, IFITM1, IFITM3, IGHA1, IGHE, IGHG1, IGHG4, IGHM, IGK, IGLV3-25, IGLV6-57, IGLV@, IRF1, ISG15,
ITGA2B, ITM2A, JCHAIN, KCNA5, KCNS3, KLF10, LDHB, LGALS1, LMAN2, LMF2, LSP1, LY6E, LYPLA1, MAPKAPK2, MCM6, MDH1, MDK, MFAP3L, MLEC, MLH1, MLLT3, MOXD1, MX1, MYDGF, MYL12A,
NBN, NDUFAB1, NDUFB1, NHP2, NOMO2, NPM1, NPTN, OAZ1, ODC1, P2RX1, P4HA1, PARK7, PCBP1, PCLAF, PDCD6, PDIA3, PF4, PHB2, PHF1, PIEZO1, PITRM1, PLPP3, POU2AF1, PPBP, PPIB,
PRCP, PRDM1, PRDX1, PRDX2, PRDX4, PRKD2, PSMA4, PSMA6, PSMB10, PSMB2, PSMD8, PSME1, PSME2, PTMS, PTPRCAP, PTPRK, RABAC1, RAPGEF2, RBP1, REEP5, RGS1, RGS13, RNGTT, RNPS1, RPL12,
RPL13A, RPL15, RPL17, RPL19, RPL21, RPL27A, RPL30, RPL34, RPL36A, RPL36AL, RPL38, RPL41, RPL7, RPLP2, RPS15A, RPS16, RPS2, RPS24, RPS27A, RPS4Y1, RPS5, RPS7, RPS9, RPSA2, RRBP1,
RTN4, SDC1, SDHA, SDHD, SEC61B, SECTM1, SEL1L3, SEPTIN10, SEPTIN9, SERPINE2, SKAP2, SLAMF1, SLC25A3, SLC25A46, SLC39A8, SMAD1, SNRPD2, SNURF, SNX3, SRP14, SRP9, STAT1, SUB1, SUGP2, SZT2,
TAP1, TARS1, TBCA, TCEA1, TLE1, TMEM123, TMEM147, TMEM184B, TMSB10, TNFRSF17, TNFSF10, TOP1P2, TRIM28, TUBA1B, TUBB, TXN, U2AF1, UBA2, UBB, UBE2I, UBE2J1, UBE2L6, UFL1, UQCRB, UQCRC2,
VARS1, XRCC6, YARS1, YBX1, YWHAQ, ZFP36L2, ZNF146

Down-regulated or lower (293):
TUBB2B, MEF2D, TLE5, CEBPB, LAMP1, RPL5, GABARAPL2, CTDNEP1, ITGB7, CNPPD1, CTSW, BIRC3, B4GALT3, ATP11B, SPN, JAK1, FLOT1, B4GALT4, ABLIM1, ADAM19, PSMD10, RPLP1, ATF4, HSPD1, SPINT2,
FTH1, PEA15, H2BC4, EVI2B, RPS11, CD59, ID3, EEF1D, RNF187, USP32P1, ZFP36, FOSB, TKT, TUFM, ARF4, LAPTM5, SNORA21, ID2B, KRT10, CSNK2B, TSPY3, MAF, CTDSP2, FAM30A, TNFAIP3,
RHOA, NDUFC1, RND3, RASA1, QPCT, CHST2, RNASE4, HLA-DRA, SLC33A1, NEB, BTG2, RPN1, NPC2, CAV1, RPS19, TSPO, S100A4, CTSH, VAMP8, IL2RG, KLF6, JUND, RPL29, NARS1, MGST3,
CD40, CD37, CTBS, BANF1, SYNGR2, GNG7, RNASE2, LSR, OS9, ANXA6, SUN2, PIM1, EIF4A2, AP3S1, RUBCN, SLC25A6, PPP1CC, PARP1, NRDC, DPYSL2, ZNF91, CSK, SLC7A7, EIF3CL, TRIB1,
HCLS1, PGAM1, ABCB9, DDT, GNAI2, BTF3, EEF1A1, BLNK, CYAT1, NFE2L1, TRAM2, ERP29, TNIP1, CST6, WNT10B, ANXA2P3, CTAG1B, PSMD6, TXNIP, LDHA, AP2M1, H1-10, PLPP2, RPL31, RPLP0,
CHUK, RPS21, TMEM59, CXCR4, PCDHGA9, HPCAL1, FZR1, CD2AP, MCL1, RPS25, DHX30, ISG20, RAC2, CASC3, TPT1, S1PR4, CALCOCO1, CALM1, NCSTN, EDEM1, SF3A2, RBM3, HLA-A, RNASE6, EIF3G,
FNDC3A, IQSEC1, ANG, ICAM2, UBC, RPL35, CCT3, CDV3, PIM2, AOC1, JUN, RPS27, PSMB9, ATP5MC1, RPL4, COX8A, CALCB, SPCS2P4, RPL14, LTBP4, P2RX5, RPL13, ADD3, VCP, RPS3A,
TMBIM6, RPL32, MICB, TOMM20, EZR, CKAP4, AHNAK, RPS29, B2M, PI4KAP2, HLA-F, GAS6, CX3CR1, CBX7, RPL37A, H2BC12, CRYBB1, RPL22, CDK2AP2, PLOD3, GREB1, CD200, ICAM3, SHC1, BMI1,
RPL28, LYZ, RPL8, MTSS1, HAX1, FNBP1, BBC3, NME2, EMP3, TNFAIP2, SLC35A1, HYOU1, LTA4H, GDI1, CYBB, CD74, PYGB, PPP1R15A, PDE4B, RPS17, MSN, GLS, SF3B2, HLA-E, CD48,
PTK2B, SRM, TBC1D9, MYC, TNFRSF13B, SSR1, FGFR3, RPS13, WNT6, PSAP, ACBD3, GLB1, ZFP36L1, TAPBP, LTB, GLO1, RPL10, COL9A2, CPNE1, LARP1, IFNGR2, MORF4L2, SH3BP5, RPS28, TMSB4X,
RACK1, RYBP, EEF1A2, BMP6, SPP1, UBXN4, UPF1, DSTN, HLA-DPA1, LITAF, SLC1A5, FAM89B, TMED5, ST14, CFLAR, DYNC1I2, PBXIP1, PTP4A3, IGKC, ERGIC3, DAD1, PFN2, RPL3, FBP1, TADA3,
GNAS, FOXG1, ROR2, ST6GAL1, CCND2, WNT5A, LOC100510361, CXCL12, LOC642817, CLIC1, DUSP1, RPS18, TMT1A, NFKBIA, TSC22D3, MAGED2, CD99, ARHGDIA

Study: GSE755
